Gene set: Idarubicin (hydrochloride)_CHP-212
Species: Homo sapiens
Database: Harmonizome dataset Tahoe Therapeutics Tahoe 100M Perturbation Atlas
Description: Idarubicin (hydrochloride) perturbation in CHP-212 cell line (Tahoe Therapeutics)
Set type: drug perturbation
Association: gene-drug perturbation associations by differential expression of gene following drug perturbation
Measurement: gene expression by RNA-seq

Increased expression (100):
- MDM2 (MDM2 proto-oncogene)
- RPS6 (ribosomal protein S6)
- PLAT (plasminogen activator, tissue type)
- VCL (vinculin)
- TIMP3 (TIMP metallopeptidase inhibitor 3)
- IGFBP5 (insulin like growth factor binding protein 5)
- PPM1D (protein phosphatase, Mg2+/Mn2+ dependent 1D)
- COL4A5 (collagen type IV alpha 5 chain)
- SLIT2 (slit guidance ligand 2)
- CDH13 (cadherin 13)
- ARIH1 (ariadne RBR E3 ubiquitin protein ligase 1)
- EXT1 (exostosin glycosyltransferase 1)
- HMGA2 (high mobility group AT-hook 2)
- PITPNC1 (phosphatidylinositol transfer protein cytoplasmic 1)
- COL5A1 (collagen type V alpha 1 chain)
- HSPA8 (heat shock protein family A (Hsp70) member 8)
- FMN1 (formin 1)
- CEMIP (cell migration inducing hyaluronidase 1)
- VMP1 (vacuole membrane protein 1)
- SMG6 (SMG6 nonsense mediated mRNA decay factor)
- RAD51B (RAD51 paralog B)
- RPS8 (ribosomal protein S8)
- RPTOR (regulatory associated protein of MTOR complex 1)
- EPAS1 (endothelial PAS domain protein 1)
- TF (transferrin)
- DOCK5 (dedicator of cytokinesis 5)
- SEPTIN9 (septin 9)
- ITGA2 (integrin subunit alpha 2)
- MYO10 (myosin X)
- CD44 (CD44 molecule (IN blood group))
- TPM3 (tropomyosin 3)
- ITFG1 (integrin alpha FG-GAP repeat containing 1)
- UACA (uveal autoantigen with coiled-coil domains and ankyrin repeats)
- GBE1 (1,4-alpha-glucan branching enzyme 1)
- ASCC3 (activating signal cointegrator 1 complex subunit 3)
- RPS12 (ribosomal protein S12)
- SETX (senataxin)
- RABGEF1 (RAB guanine nucleotide exchange factor 1)
- MT2A (metallothionein 2A)
- PDGFC (platelet derived growth factor C)
- STC1 (stanniocalcin 1)
- VAV2 (vav guanine nucleotide exchange factor 2)
- ANTXR1 (ANTXR cell adhesion molecule 1)
- EGR1 (early growth response 1)
- RPS17 (ribosomal protein S17)
- ERRFI1 (ERBB receptor feedback inhibitor 1)
- PCBP3 (poly(rC) binding protein 3)
- SRRM2 (serine/arginine repetitive matrix 2)
- TEX14 (testis expressed 14, intercellular bridge forming factor)
- PIP5K1A (phosphatidylinositol-4-phosphate 5-kinase type 1 alpha)
- RPS25 (ribosomal protein S25)
- ASAP1 (ArfGAP with SH3 domain, ankyrin repeat and PH domain 1)
- FERMT2 (FERM domain containing kindlin 2)
- ZSWIM6 (zinc finger SWIM-type containing 6)
- CLIC4 (CLIC family member 4)
- LARGE1 (LARGE xylosyl- and glucuronyltransferase 1)
- GMDS (GDP-mannose 4,6-dehydratase)
- EEF1A1 (eukaryotic translation elongation factor 1 alpha 1)
- CAMSAP2 (calmodulin regulated spectrin associated protein family member 2)
- MYH9 (myosin heavy chain 9)
- DUSP10 (dual specificity phosphatase 10)
- FN1 (fibronectin 1)
- MEF2D (myocyte enhancer factor 2D)
- NFE2L1 (NFE2 like bZIP transcription factor 1)
- RAI14 (retinoic acid induced 14)
- CUX1 (cut like homeobox 1)
- BCL9L (BCL9 like)
- KMT2D (lysine methyltransferase 2D)
- EEF1G (eukaryotic translation elongation factor 1 gamma)
- AGAP1 (ArfGAP with GTPase domain, ankyrin repeat and PH domain 1)
- RNF38 (ring finger protein 38)
- NLGN4Y (neuroligin 4 Y-linked)
- FAT1 (FAT atypical cadherin 1)
- SLC2A3 (solute carrier family 2 member 3)
- EEA1 (early endosome antigen 1)
- RPS2 (ribosomal protein S2)
- AEBP2 (AE binding protein 2)
- GATAD2A (GATA zinc finger domain containing 2A)
- RAP1B (RAP1B, member of RAS oncogene family)
- LRMDA (leucine rich melanocyte differentiation associated)
- EGLN3 (egl-9 family hypoxia inducible factor 3)
- JMY (junction mediating and regulatory protein, p53 cofactor)
- PCNX4 (pecanex 4)
- ROBO2 (roundabout guidance receptor 2)
- EVI5 (ecotropic viral integration site 5)
- NCOA1 (nuclear receptor coactivator 1)
- CACNA2D1 (calcium voltage-gated channel auxiliary subunit alpha2delta 1)
- TRIP12 (thyroid hormone receptor interactor 12)
- DSPP (dentin sialophosphoprotein)
- POLH (DNA polymerase eta)
- UNK (unk zinc finger)
- FLT1 (fms related receptor tyrosine kinase 1)
- NHSL1 (NHS like 1)
- TAFA2 (TAFA chemokine like family member 2)
- ITGA3 (integrin subunit alpha 3)
- CLIP2 (CAP-Gly domain containing linker protein 2)
- AKAP9 (A-kinase anchoring protein 9)
- CDPF1 (cysteine rich DPF motif domain containing 1)
- ZCCHC7 (zinc finger CCHC-type containing 7)
- TES (testin LIM domain protein)

Decreased expression (100):
DDX1, IGF2, MEIS2, VIM, TRIB2, MAP1B, LSAMP, LPIN1, CDH10, NCAM2, PCDH9, SOS1, RPL23, PTMA, SYT1, TCF7L2, OGA, ADGRG6, RPL19, GAPDH, NUCKS1, ZFC3H1, RBPJ, HELZ, TBL1XR1,
NPEPPS, TOP2A, GULP1, COL3A1, CDC27, H3-3B, KLHL13, PTPN13, PRKCA, ZNF292, RBMS3, LUC7L3, MBNL2, RPL38, SPAG9, GNPDA1, LCORL, SCN9A, CCDC47, ANGPT1, NREP, FBXL20, DHX9, MATR3, MIS18BP1,
DPH6, NRG1, KDM3A, BBX, CD36, RPL35A, NRIP1, ACTG1, MAP3K1, ZMYM2, MYO6, TPST1, SREBF2, TTC3, HNRNPK, TNKS, SPTBN1, SCAF11, FAM162A, TAF15, ADAR, YWHAZ, FTL, CNOT1, COL1A1,
IGF1R, EIF4A1, CENPF, RHOBTB3, RUNX1T1, LRP1B, EIF3E, P4HA1, PANK3, NUFIP2, IFI16, UNC5C, HIF1A, IGF2R, CCNI, CLTC, ANKS1A, OLA1, SEPTIN7, WDR45B, RAB30, HSPD1, FKBP10, TANK, AFF4
